Epirubicin (hydrochloride)_NCI-H23
Homo sapiens, Harmonizome dataset Tahoe Therapeutics Tahoe 100M Perturbation Atlas

Epirubicin (hydrochloride) perturbation in NCI-H23 cell line (Tahoe Therapeutics)

Set type: drug perturbation
Association: gene-drug perturbation associations by differential expression of gene following drug perturbation
Measurement: gene expression by RNA-seq

Increased expression (100):
RPS2, EEF1A1, PCBP2, TPM3, POLR2A, HDGF, TOP1, RPS12, RPL4, RPS6, EEF2, FLNA, PA2G4, POLR2B, RPL21, HSP90AB1, EIF5B, GAPDH, TLN1, CALM2, SET, WNK1, PNN, RPL26, TFPI2,
RPL37A, ANKZF1, KLRD1, TUBA1B, NUCKS1, BAZ2A, HMGN2, NUSAP1, RPL18, DCAF7, HSPA8, DERA, KMT2D, TMA7, TOP2A, PPHLN1, ARL6IP1, TAX1BP1, SLC5A3, NFE2L1, TPI1, STK38L, TENT5A, LRP6, EEF1G,
GIGYF2, DSTN, NAP1L1, RPS3, FTH1, SF3A1, PGAM4, HADHA, CDC14A, PNISR, BNIP3, NPM1, GLS2, DDX27, ARID4A, SRRM2, UBXN7, RPL3, TJAP1, SLC25A5, HCFC1, RAB13, PTMS, SRRM1, RPS7,
TNIP1, EIF4G1, DAAM1, TSC22D4, RPS17, ZBTB11, HSPG2, HNRNPA1, EIF4H, HMMR, PPM1G, STPG4, CENPF, CRTC2, HMG20B, NARS1, PSME2, SSRP1, DLGAP5, SRSF11, GRN, MRPL51, RPL17-C18orf32, EIF3I, RSRP1

Decreased expression (100):
- TXNRD1 (thioredoxin reductase 1)
- HSPA5 (heat shock protein family A (Hsp70) member 5)
- ERO1A (endoplasmic reticulum oxidoreductase 1 alpha)
- AKAP12 (A-kinase anchoring protein 12)
- HSP90B1 (heat shock protein 90 beta family member 1)
- NF1 (neurofibromin 1)
- GRAMD1B (GRAM domain containing 1B)
- FBXO11 (F-box protein 11)
- RPL35A (ribosomal protein L35a)
- PTMA (prothymosin alpha)
- TAS2R14 (taste 2 receptor member 14)
- USP34 (ubiquitin specific peptidase 34)
- TPT1 (tumor protein, translationally-controlled 1)
- IMMP2L (inner mitochondrial membrane peptidase subunit 2)
- GFPT1 (glutamine--fructose-6-phosphate transaminase 1)
- NIPBL (NIPBL cohesin loading factor)
- ZFAND3 (zinc finger AN1-type containing 3)
- RSF1 (remodeling and spacing factor 1)
- RAB7A (RAB7A, member RAS oncogene family)
- CAPZA1 (capping actin protein of muscle Z-line subunit alpha 1)
- IGF1R (insulin like growth factor 1 receptor)
- HNRNPA2B1 (heterogeneous nuclear ribonucleoprotein A2/B1)
- TRIO (trio Rho guanine nucleotide exchange factor)
- PPP6R3 (protein phosphatase 6 regulatory subunit 3)
- NFE2L2 (NFE2 like bZIP transcription factor 2)
- PDE4D (phosphodiesterase 4D)
- MCL1 (MCL1 apoptosis regulator, BCL2 family member)
- TMSB10 (thymosin beta 10)
- RAD51B (RAD51 paralog B)
- ARPC2 (actin related protein 2/3 complex subunit 2)
- ASH1L (ASH1 like histone lysine methyltransferase)
- CCT4 (chaperonin containing TCP1 subunit 4)
- MYL12B (myosin light chain 12B)
- SMURF2 (SMAD specific E3 ubiquitin protein ligase 2)
- EML4 (EMAP like 4)
- SBF2 (SET binding factor 2)
- ACTG1 (actin gamma 1)
- COPA (coat protein complex I subunit alpha)
- SLC38A2 (solute carrier family 38 member 2)
- ITGB1 (integrin subunit beta 1)
- PGK1 (phosphoglycerate kinase 1)
- MKLN1 (muskelin 1)
- EXT1 (exostosin glycosyltransferase 1)
- KCNMA1 (potassium calcium-activated channel subfamily M alpha 1)
- RBM39 (RNA binding motif protein 39)
- LMAN1 (lectin, mannose binding 1)
- RPL23 (ribosomal protein L23)
- VIM (vimentin)
- MTHFD1L (methylenetetrahydrofolate dehydrogenase (NADP+ dependent) 1 like)
- NABP1 (nucleic acid binding protein 1)
- SCD (stearoyl-CoA desaturase)
- STAT1 (signal transducer and activator of transcription 1)
- THSD4 (thrombospondin type 1 domain containing 4)
- UBC (ubiquitin C)
- HNRNPU (heterogeneous nuclear ribonucleoprotein U)
- SENP6 (SUMO specific peptidase 6)
- PUM2 (pumilio RNA binding family member 2)
- AGAP1 (ArfGAP with GTPase domain, ankyrin repeat and PH domain 1)
- CANX (calnexin)
- UBE2H (ubiquitin conjugating enzyme E2 H)
- BIRC6 (baculoviral IAP repeat containing 6)
- RPLP1 (ribosomal protein lateral stalk subunit P1)
- GNB1 (G protein subunit beta 1)
- RICTOR (RPTOR independent companion of MTOR complex 2)
- ENO1 (enolase 1)
- RAD21 (RAD21 cohesin complex component)
- JMJD1C (jumonji domain containing 1C)
- KPNB1 (karyopherin subunit beta 1)
- AHNAK (AHNAK nucleoprotein)
- TMEM131 (transmembrane protein 131)
- MON2 (MON2 regulator of endosome-to-Golgi trafficking)
- RPLP0 (ribosomal protein lateral stalk subunit P0)
- EIF4G3 (eukaryotic translation initiation factor 4 gamma 3)
- PRKDC (protein kinase, DNA-activated, catalytic subunit)
- ZNF217 (zinc finger protein 217)
- SUPT3H (SPT3 homolog, SAGA and STAGA complex component)
- ZFR (zinc finger RNA binding protein)
- PYGL (glycogen phosphorylase L)
- RAB10 (RAB10, member RAS oncogene family)
- ANKRD12 (ankyrin repeat domain 12)
- ZNF292 (zinc finger protein 292)
- ARFGEF2 (ARF guanine nucleotide exchange factor 2)
- BABAM2 (BRISC and BRCA1 A complex member 2)
- CCND2 (cyclin D2)
- VCL (vinculin)
- MYL12A (myosin light chain 12A)
- P4HB (prolyl 4-hydroxylase subunit beta)
- VMP1 (vacuole membrane protein 1)
- BBX (BBX high mobility group box domain containing)
- RASAL2 (RAS protein activator like 2)
- RHEB (Ras homolog, mTORC1 binding)
- ADAR (adenosine deaminase RNA specific)
- DENND5B (DENN domain containing 5B)
- CSDE1 (cold shock domain containing E1)
- ZNF207 (zinc finger protein 207)
- GBE1 (1,4-alpha-glucan branching enzyme 1)
- MNAT1 (MNAT1 component of CDK activating kinase)
- CNOT2 (CCR4-NOT transcription complex subunit 2)
- RAB1A (RAB1A, member RAS oncogene family)
- PATJ (PATJ crumbs cell polarity complex component)
